GSE249544,GSE249637 9 V 4 TEMOZOLOMIDE HUMAN
Homo sapiens, Enrichr library RummaGEO DrugPerturbations 2025

Study: GSE249544, GSE249637
Set type: genes differentially expressed after treatment with a drug or compound
Resource: https://rummageo.com/

Up-regulated or higher (231):
ABCB8, ACSL1, ADGRL3, ADO, AGO3, AHNAK, AMIGO2, AMOTL1, ANAPC16, ANK3, ANO1, ARFGEF2, ARHGAP22, ARID5B, ATAD1, ATF4, BAZ2A, BIN1, BMPR2, BMS1, BRD1, BUB3, C1D, CACNB2, CADPS2,
CALCRL, CCDC6, CCDC90B, CCT2, CD44, CD81, CDK1, CELSR1, CEP78, CEP85, CHID1, CHST2, CHST3, CKAP2, CLIP2, CNPY2, COL13A1, COL16A1, COL27A1, COL5A2, CTNNAL1, CUBN, CUL2, CXXC5, CYCS,
CYP51A1, DAND5, DCAF10, DCBLD2, DCLK1, DCUN1D4, DDIT4, DDR2, DDX3Y, DDX56, DHX32, DIP2B, DKK1, DKK3, DNA2, DNAJC9, DVL3, E2F7, ECE1, EDRF1, EGR2, EIF3A, EIF4EBP2, EIF4G1, ENC1,
EPN1, ERCC3, ESYT1, EWSR1, FAM13C, FAM149B1, FAM53B, FANCL, FNIP1, FOXRED2, FRMD4A, FZD8, GASK1B, GCN1, GGH, GLS2, GPD2, GPR158, H1-0, H2BC21, HERC4, HKDC1, HNRNPF, HNRNPH3, HSDL2,
HSPA9, HYCC1, IFIT5, ITGB1, JMJD1C, KDELR2, KIAA1217, KITLG, KLF6, LARP4, LPCAT3, LRRTM3, MAEA, MAGED1, MAML1, MAP3K20, MAP7D1, MASTL, MAVS, MBNL1, MFSD6, MGME1, MICALL1, MRPS16, MTMR11,
MYH9, NCAPD2, NCOA4, NDUFS1, NEBL, NECTIN3, NFIB, NIBAN2, NOP58, NPNT, NRBF2, NRP1, NRP2, OBSCN, OLFML3, P4HA1, PA2G4, PALD1, PAPSS2, PAXBP1, PDLIM4, PEG10, PHLDA1, PIGX, PIP4K2C,
PLEC, PLPP6, PLXDC2, POLA1, POLE3, POLR3H, PPP2R2D, PREX1, PRTFDC1, PTEN, PTK2, PTMS, PTTG1IP, RACK1, RANBP6, RAPGEF5, RBMS1, REEP3, RHBDD2, RNF24, RPL3, RPS6KA3, RTKN2, SAR1A, SBF1,
SCGB1D1, SCN4B, SDHA, SEC24C, SENP1, SF3B1, SFTPA2, SHROOM4, SLC1A2, SLC23A1, SLC39A12, SLC39A14, SLC4A2, SLC4A3, SLC7A8, SLX4IP, SMARCAL1, SMARCC2, SMC1A, SMOX, SORCS1, SORL1, SP3, SPOCK2, SPPL2B,
SREBF2, SRPX2, SRRT, STK38L, SUPV3L1, SV2A, TAC4, TANC1, TET1, TFAM, TFE3, TIMM23, TIPARP, TMEM26, TMTC3, TNRC6B, TNS2, U2AF2, U2SURP, UBAP2L, UVSSA, VCL, WIPF1, YBX3, ZMAT2,
ZMYM4, ZNF22, ZNF365, ZNF398, ZNF596, ZWINT

Down-regulated or lower (124):
- ATMIN (ATM interactor)
- TRIM8 (tripartite motif containing 8)
- PHF14 (PHD finger protein 14)
- LCOR (ligand dependent nuclear receptor corepressor)
- MARCKS (myristoylated alanine rich protein kinase C substrate)
- SEC24D (SEC24 homolog D, COPII component)
- SPECC1 (sperm antigen with calponin homology and coiled-coil domains 1)
- GLO1 (glyoxalase I)
- HSBP1 (heat shock factor binding protein 1)
- NLK (nemo like kinase)
- FGD4 (FYVE, RhoGEF and PH domain containing 4)
- NOC3L (NOC3 like DNA replication regulator)
- PDCD11 (programmed cell death 11)
- GINM1 (glycosylated integral membrane protein 1)
- PLXNA4 (plexin A4)
- RRP12 (ribosomal RNA processing 12 homolog)
- SLC4A4 (solute carrier family 4 member 4)
- ARHGEF11 (Rho guanine nucleotide exchange factor 11)
- RPS6KA2 (ribosomal protein S6 kinase A2)
- PFKFB4 (6-phosphofructo-2-kinase/fructose-2,6-biphosphatase 4)
- RPS10-NUDT3 (RPS10-NUDT3 readthrough)
- SLIT3 (slit guidance ligand 3)
- MMS19 (MMS19 cytosolic iron-sulfur assembly component)
- SH2D3C (SH2 domain containing 3C)
- HIF1AN (hypoxia inducible factor 1 subunit alpha inhibitor)
- MAP1LC3B (microtubule associated protein 1 light chain 3 beta)
- TP53BP2 (tumor protein p53 binding protein 2)
- VCAN (versican)
- PCGF5 (polycomb group ring finger 5)
- XPO5 (exportin 5)
- ZBTB20 (zinc finger and BTB domain containing 20)
- TNKS2 (tankyrase 2)
- DTX3L (deltex E3 ubiquitin ligase 3L)
- FRAS1 (Fraser extracellular matrix complex subunit 1)
- IPO8 (importin 8)
- HSP90AB1 (heat shock protein 90 alpha family class B member 1)
- MEF2C (myocyte enhancer factor 2C)
- LGR4 (leucine rich repeat containing G protein-coupled receptor 4)
- CNOT7 (CCR4-NOT transcription complex subunit 7)
- FAT1 (FAT atypical cadherin 1)
- HINT3 (histidine triad nucleotide binding protein 3)
- ENTPD1 (ectonucleoside triphosphate diphosphohydrolase 1)
- PTCHD4 (patched domain containing 4)
- FAM168A (family with sequence similarity 168 member A)
- SFXN2 (sideroflexin 2)
- MYH10 (myosin heavy chain 10)
- GAN (gigaxonin)
- PUS7L (pseudouridine synthase 7 like)
- CPNE8 (copine 8)
- RRAGD (Ras related GTP binding D)
- DHX9 (DExH-box helicase 9)
- CUL7 (cullin 7)
- BLTP3A (bridge-like lipid transfer protein family member 3A)
- TUFM (Tu translation elongation factor, mitochondrial)
- CCND2 (cyclin D2)
- MPDU1 (mannose-P-dolichol utilization defect 1)
- NPM3 (nucleophosmin/nucleoplasmin 3)
- BORCS7 (BLOC-1 related complex subunit 7)
- SEC31A (SEC31 homolog A, COPII component)
- MOCS2 (molybdenum cofactor synthesis 2)
- DNM1L (dynamin 1L)
- ZNF608 (zinc finger protein 608)
- TRAF4 (TNF receptor associated factor 4)
- SCO1 (synthesis of cytochrome C oxidase 1)
- NAA15 (N-alpha-acetyltransferase 15, NatA auxiliary subunit)
- IDE (insulin degrading enzyme)
- LATS1 (large tumor suppressor kinase 1)
- ALDH18A1 (aldehyde dehydrogenase 18 family member A1)
- FREM2 (FRAS1 related extracellular matrix 2)
- FAM107B (family with sequence similarity 107 member B)
- MBTPS1 (membrane bound transcription factor peptidase, site 1)
- ECHDC1 (ethylmalonyl-CoA decarboxylase 1)
- IARS1 (isoleucyl-tRNA synthetase 1)
- ZFAND3 (zinc finger AN1-type containing 3)
- REV3L (REV3 like, DNA directed polymerase zeta catalytic subunit)
- CRELD1 (CRELD disulfide isomerase 1)
- TP53 (tumor protein p53)
- PODXL (podocalyxin like)
- RAB34 (RAB34, member RAS oncogene family)
- HPS6 (HPS6 biogenesis of lysosomal organelles complex 2 subunit 3)
- RPP30 (ribonuclease P/MRP subunit p30)
- NDUFB8 (NADH:ubiquinone oxidoreductase subunit B8)
- UST (uronyl 2-sulfotransferase)
- DNMBP (dynamin binding protein)
- NUDT3 (nudix hydrolase 3)
- ZEB1 (zinc finger E-box binding homeobox 1)
- NT5C2 (5'-nucleotidase, cytosolic II)
- BNIP3L (BCL2 interacting protein 3 like)
- TSPAN11 (tetraspanin 11)
- TPR (translocated promoter region, nuclear basket protein)
- MACROH2A2 (macroH2A.2 histone)
- TNFAIP3 (TNF alpha induced protein 3)
- ASAH2 (N-acylsphingosine amidohydrolase 2)
- ATP10D (ATPase phospholipid transporting 10D (putative))
- CAMK1D (calcium/calmodulin dependent protein kinase ID)
- NCAM1 (neural cell adhesion molecule 1)
- HECTD2 (HECT domain E3 ubiquitin protein ligase 2)
- SLK (STE20 like kinase)
- USP22 (ubiquitin specific peptidase 22)
- MCTP1 (multiple C2 and transmembrane domain containing 1)
- LAMA2 (laminin subunit alpha 2)
- PSD3 (pleckstrin and Sec7 domain containing 3)
- COX15 (cytochrome c oxidase assembly factor COX15)
- FZD9 (frizzled class receptor 9)
- SETD7 (SET domain containing 7, histone lysine methyltransferase)
- BLOC1S2 (biogenesis of lysosomal organelles complex 1 subunit 2)
- ARHGAP42 (Rho GTPase activating protein 42)
- SCARB2 (scavenger receptor class B member 2)
- ACTR1A (actin related protein 1A)
- SCD (stearoyl-CoA desaturase)
- VSTM4 (V-set and transmembrane domain containing 4)
- SASH1 (SAM and SH3 domain containing 1)
- ALCAM (activated leukocyte cell adhesion molecule)
- NRDC (nardilysin convertase)
- DCTN5 (dynactin subunit 5)
- TBC1D12 (TBC1 domain family member 12)
- ZNF518A (zinc finger protein 518A)
- CUEDC2 (CUE domain containing 2)
- FAT3 (FAT atypical cadherin 3)
- NDRG4 (NDRG family member 4)
- ARL14EP (ARF like GTPase 14 effector protein)
- XPO6 (exportin 6)
- PTGES2 (prostaglandin E synthase 2)
- NIM1K (NIM1 serine/threonine protein kinase)
